# Baf60c Cardiomyocyte stage (D10) knockout GSE59383

Organism: Mus musculus
Source: Enrichr library RNA-Seq Disease Gene and Drug Signatures from GEO
Set type: genes differentially expressed between conditions of a GEO RNA-seq study
Resource: http://www.ncbi.nlm.nih.gov/geo/

Up-regulated or higher (498):
Tnrc6b, Epb41l3, Gapdh, Sgms1, Rpl15-ps3, Col18a1, Qki, Mdh1, Pgam2, Rpl14, Myh7, Hrc, Kdm5a, Serinc3, Fbxl20, Map3k20, Cds2, Cd93, Epas1, Tmem72, Ints6l, Kdm2a, Rack1, Nid2, Rpl11,
Ndrg2, Tjp1, Csde1, Sh3bgr, Helz, Ppp2r3a, Dusp1, Usp34, Hspa8, Herc1, Rpl37a, Ccnl2, Nf1, Rpl30, Hdlbp, Agl, G3bp2, Asxl2, Nbr1, Prune2, Adamts9, Eef2, Ubn2, Macf1, Uhmk1,
Ncoa2, Sh3glb1, Prpf8, Rpl17-ps5, Mob1b, Fn1, Wdr26, Kitl, Zc3h11a, Mrfap1, Tnpo1, Phip, Msi2, Rpl13a, Eno1, Erbb4, Rbm5, Gm15500, Peg10, Itgav, Uty, Polr2a, Hspa4, Slc38a6, Rpl19,
Pgm2, Rps4x, Rps9, Timp3, Sipa1l1, Cacna1h, Ncoa4, Hcn1, Ccng1, Erdr1x, Lars2, Col4a1, Gm17131, Ppp2r5a, Rps5, Arf1, Acer2, Esrrg, Ube2d3, Ogt, Loxl2, Zbtb44, Rps27a, Bptf, Akt3,
Srsf1, Pafah1b1, Ash1l, Med1, Zbtb20, Klhl24, Prkdc, Vldlr, Csrp2, Fbxo32, Sparc, Zfp644, Myocd, Hnrnpa1, Luc7l2, Psme4, Birc6, Sf3b1, Nufip2, Tnnt2, Rab1a, Pcdh7, Gyg1, Rps2-ps13, Cox7b,
Fos, Rpl6, Rps7, Pdk1, Rab31, Nsd1, Srrm1, Rpl27-ps3, Myh6, Clasp1, Tbx20, Gm42669, Col5a1, Lama4, Acta2, Pam, Uqcrh, Vps13b, Rpl23, Rpl10-ps3, Arfgef1, Rpl18a, Gm10163, Prps2, Cnot6,
Atf7, Maged1, Luc7l3, Itga4, Tcf4, Mllt3, Gad2, Rpl9, R3hdm1, Mtss1, Son, Tnni3, Col6a2, Pcm1, Jun, Zfp608, Epha7, Zfp207, Rpl10a, Rpl10a-ps1, Ryr2, Kif1b, Gigyf2, Rpl3-ps1, Diras2, Pabpc1,
Bnip3, Rpl38, Podxl, Nipbl, mt-Nd5, Furin, Gm14391, Gpx3, F2r, Gm15772, Myl1, Usp9x, Kdm7a, Aldoa, Dsp, Chsy1, Setd5, Rps6-ps4, Adgrf5, Stat3, Ylpm1, Arid2, Rps3a1, Gpatch8, Bmpr2,
Golgb1, Col12a1, Ddx6, Srsf5, Eef1a1, Zfp36, Ube2h, Pcf11, Trip12, Sema3a, Gm15459, Rc3h2, Fth1, Jmjd1c, Svil, Col1a1, Kdm5b, Chd7, Ddx5, Nid1, Eif3e, Mdm4, Tiparp, Brwd1, Zfp451,
GM15662, Ybx1, Cep170, Magt1, Tnks, Rpl4, Ncor1, Mpped2, Tpi1, Slc2a3, Atp5pd, Mest, Pgk1, Slit3, Sorbs2, Raph1, Sptbn1, Hspb7, Zeb1, Arhgap31, Mef2a, Matr3, Arhgap35, Dab2, Clic4,
Wnk1, Atrx, Gsk3b, Slc24a2, Zmat3, Ep300, Cacna2d2, Afdn, Eif4b, Homer2, Slc6a6, Smyd1, Fryl, Hipk2, Gpi1, Parp1, Fxr1, Ppfibp1, Cd47, Map4k4, Dstn, Frmd4b, Mast4, mt-Nd6, Rplp0,
Myl4, Pten, Ube4b, Cblb, Cdc73, Rfx7, Actr2, Rpl13, AI314180, Eif4a2, Ppia, F11r, Rps13, Canx, Nav1, Gnas, Rps6ka2, Dnajc5, Nav2, Fam162a, Ccdc47, Appbp2, Fbn1, Rps6, Cdh5,
Slco3a1, Rc3h1, Alcam, Ppp1r12b, Tet1, Mif, Ldha, Bltp1, Jarid2, Ptpn14, Rfx3, Eif4a1, Ccni, Sike1, Msl1, Neb, Trrap, Kmt2e, Supt6, Zbed6, Wapl, Atp5f1b, Map2k4, Smurf2, Pros1,
Nbeal1, Cap2, Ccdc141, Kpnb1, Rps25, Gm42927, Csnk1a1, Npm1, Bsg, Aldoc, Nfat5, Tcp1, Igfbp5, Hspg2, Eid1, Dmd, Mical3, Ubxn7, Txnip, Phf3, Glg1, Tmod1, Egln1, Gm12671, Aff4,
Myom1, Mef2c, Kif26b, Zfp652, Gm45038, Krit1, Atp8a1, Mbtd1, Apc, Utrn, Bnip3l, Ythdc1, Srrm2, Tnni1, Cck, Abi2, Rps3, Ssr3, Mdm2, Sos2, Pgap1, Ptp4a2, Xpr1, Vps54, Akap9,
Ppp4r3b, Rps15a, Enah, Hjurp, Pkm, Bclaf1, Sort1, Trp53inp1, Rtn4, Ywhae, Bmpr1a, Slc25a4, Exoc4, Arpc2, Malt1, Bbx, Cpeb2, Rpl10, Rcsd1, Rbm39, Btg2, Itgb3, Atp5mc1, Oaz1, Rpl31,
Lamc1, Nek7, Hnrnpu, Triobp, Srl, Hnrnph1, Nucleolin, Arl5a, Ldb3, Tet2, Ralgps2, Mga, Vdac1, Npepps, Gm10359, Kansl1, Mib1, Ubb, Fgf11, Rps18-ps6, Acta1, Egr1, Brwd3, Armh4, Nopchap1,
Tenm3, Eif5b, Rpl7a, Rpl23a, Slc38a4, Spag9, Ankrd17, Soat1, Tmem131, Purb, Ywhaz, Hsp90b1, Flt1, Egln3, Huwe1, AC152063, Hmga1, Ank3, Clk1, Taok1, Kdr, Prrc2c, Mycbp2, Ptpn13, Ptbp3,
Myl7, Kcnj5, Tpm1, Pign, Anxa6, Fosb, Slc25a36, Sphkap, Cdk12, Mbd5, Rpl31-ps8, Cpd, Tnnt1, Gm17132, Rpsa, Slc8a1, Gipr, Myo18b, Ino80d, Adamts1, Tmsb4x, Coa5, Zfp292, Tpr, Noct,
Lama1, Rpl7, Ap1s2, Col4a2, Gls, Cnot1, P4hb, Med13, Zdbf2, Ttn, Palld, Ap2b1, Vim, Rbbp6, Ctnnd1, Pbx1, Pfkp, Rpl24, Ero1a, Pgam1, Comt, Asph

Down-regulated or lower (499):
Dnaaf9, 5830417I10Rik, 6820431F20Rik, Creb5, Aars1, Acsl3, Acsl4, Actb, Actc1, Actn1, Actn2, Actn4, Actr3, Actr3b, Adamts10, Adss1, Afap1, Afg3l2, Agap1, Ago2, Ahnak, Ahnak2, Akap12, Akap5, Akap6,
Aldh18a1, Aldh1l2, Alkbh1, Alpk3, Angptl2, Ankrd1, Anln, Anxa5, Apbb2, Arhgap21, Arhgap23, Arhgef3, Armcx3, Armcx4, Asah1, Ascc3, Asns, Atad2, Atf4, Atf5, Atf6, Atp11a, Atp1a1, Atp1b1, Atp2a2,
Atp2c1, Atp6v1g1, Atxn2l, AW549877, AW822252, Axl, B2m, Baz1a, Bex1, Bex3, Bex4, Bmp10, Bmp5, Bmp7, Cracd, Cald1, Camta1, Cars1, Cbl, Cbx5, Ccn1, Ccn2, Ccna2, Ccnd2, Cd164,
Cd24a, Cd36, Cd63, Cdo1, Cebpg, Cfl2, Chchd10, Ciao2b, Ckb, Clcn6, Clic5, Cltc, Cnn2, Cnn3, Col2a1, Copb2, Corin, Cox6a2, Crip2, Cs, Csnk1e, Csrp3, Ctnna1, Ctnnal1, Ctnnb1,
Ctsd, Ctsl, Cttnbp2nl, Cxadr, Cxcl12, Cyb5r1, Cyp51, Ferry3, Daam1, Dag1, Dap, Ddah1, Ddit3, Degs1, Dennd4a, Dkk3, Dmxl2, Dnm1l, Dock11, Dpysl2, Dpysl3, Dsg2, Dst, Dusp4, Dynlt1b,
E2f8, Washc5, Eef1akmt3, Eef1g, Efhd2, Eif2s2, Eif3c, Eif3j2, Eif4ebp1, Eif4g3, Eif5, Emp2, Eno2, Eno3, Epb41, Eprs1, Etl4, Ezr, Fabp3, Fads3, Washc2, Fam221a, Farp1, Fat1, Fat3,
Fblim1, Fbn2, Fbxl3, Fdft1, Fdps, Fem1b, Fkbp3, Flcn, Flna, Flnb, Flnc, Fndc3c1, Fnip2, Foxj3, Fras1, Ftl1, Tbrg1, Gars1, Gas6, Gbf1, Gga2, Ghitm, Glo1, Glud1, Rpl15-ps6,
Gm10182, Gm10406, Gm11992, Gm12191, Gm13456, GM20388, Mtrnr2l7, Gm21092, Gm21769, Gm29013, Gm3373, Lamtor3l, Capza1-ps1, Ahcyl, Rps7-ps3, Ncoa4-ps, Gm8113, Gnb1, Gng12, Gnl3, Gns, Golga4, Got1, Gpc4, Gpcpd1,
Grb10, Gtpbp2, H1f0, Hdac9, Hectd2, Herpud1, Hif1a, Hif3a, Hivep1, Hmga1b, Hmgcr, Hmgcs1, Hnrnpf, Hopx, Hsp90aa1, Hsp90ab1, Hspa9, Hspb1, Hspb8, Hspd1, Hypk, Iars1, Idh2, Idh3a, Idi1,
Ifrd1, Igf1r, Igf2, Igf2r, Il6st, Ilk, Insig1, Iqgap1, Iqsec1, Irf2bp2, Irs1, Itga1, Itga5, Ivns1abp, Kcmf1, Kif1a, Kif21a, Kif5b, Klhdc2, Klhl21, Klhl31, Lacc1, Lamb1, Lamp1, Lamp2,
Larp4b, Lars1, Lbh, Lclat1, Ldhb, Ldlr, Lgals1, Limk2, Lman1, Lmo7, Lpl, Lpp, Lrpprc, Lrrc8b, Lrrc8d, Lrrfip1, Lsm14a, Lta4h, Ltbp1, Magi1, Map4, Mapk6, Mars1, Mb, Mcam,
Med14, Mertk, Mfhas1, Mgrn1, Mgst3, Mical1, Mki67, Mlip, Mmachc, Mospd1, Mroh1, Msmo1, mt-Atp6, mt-Atp8, mt-Co1, mt-Co2, mt-Co3, mt-Cytb, mt-Nd1, mt-Nd2, mt-Nd4, mt-Nd4l, Mtfr1l, Mthfd2, Mtss2,
Mtus2, Myadm, Mybpc3, Myh7b, Myl12a, Myl2, Myl3, Myl6, Myl9, Myo5a, Naca, Naga, Nars1, Nceh1, Ndrg4, Neo1, Nexn, Nfe2l1, Niban1, Nktr, Nmrk2, Nnt, Notch2, Npnt, Nppa,
Nppb, Nrap, Nras, Nrbp2, Nsdhl, Optn, Osbpl1a, Osbpl8, Oxct1, Pabpc4, Pappa, Pard6b, Parm1, Pcyt1a, Pde4dip, Pdlim3, Pdlim5, Peg3, Perp, Phf10, Phka2, Pim1, Pla2r1, Plagl1, Plekha7,
Pln, Pltp, Popdc2, Ppargc1a, Ppat, Ppfibp2, Ppm1l, Ppp1r3c, Prkaa2, Prnp, Prox1, Prrc1, Psat1, Pygb, Rab11fip1, Rab7, Ran, Rasl11b, Rbms1, Rcan1, Rcan2, Retreg1, Rhoa, Rlim, RP23-296K6,
Rpl15, Rpl15-ps2, Rpl17, Rpl21, Rpl26, Rpl34-ps1, Rpl35a, Rplp1, Rps13-ps1, Rps18, Rps2, Rps2-ps10, Rps28, Rps3a2, Rps3a3, Rragd, Rspo3, Rsrp1, Rusc2, Sae1, Sars1, Scd1, Scd2, Scrn1, Sec23a,
Sec31a, Sec61a1, Seh1l, Serf2, Serp1, Sestd1, Sfrp1, Sh3bp5, Shroom3, Sipa1l2, Skil, Slain2, Slc16a10, Slc20a2, Slc25a13, Slc2a1, Slc2a4, Slc38a2, Slc3a2, Slc7a1, Slc7a3, Slc7a5, Slf2, Smad2, Smarcd3,
Smc4, Smg1, Snhg11, Socs6, Sox11, Sox6, Spry2, Sptb, Srebf2, Srpk2, Stk38l, Stk39, Stmn1, Stox2, Strbp, Sv2a, Syne2, Syngr1, Synj2, Synpo2l, Tbc1d31, Tbc1d4, Tceal8, Tceal9, Tead1,
Tgfb2, Tgif1, Tln1, Tmem108, Tmem14c, Tmem163, Tmem181a, Tmem181b-ps, Tmem245, Tmem47, Tmem65, Tom1l1, Top2a, Tox3, Trak1, Trim55, Trim63, Trpm7, Ttyh2, Tuba1a, Tuba1c, Twsg1, Txn1, Uba3, Ubc,
Ube2c, Unc5b, Usp14, Usp29, Vcam1, Vcan, Vcp, Vdac2, Vegfa, Wwc2, Xpot, Yars1, Ybx3, Ypel2, Ywhaq, Zbtb38, Zc2hc1a, Zdhhc2, Zfp655, Zfpm2, Zim1, Zfp9, Zfp346, Zfp568

Study: GSE59383
